# GPR137 knockdown 96h HT29

Organism: Homo sapiens
Source: Enrichr library L1000 Kinase and GPCR Perturbations
Set type: genes differentially expressed after knockdown, knockout, mutation or overexpression of the named gene
Resource: https://clue.io/

Up-regulated or higher (300):
ADAM18, ADAM22, ADAM30, ADAM5, ADAMTS8, ADRA1A, AKIRIN2-AS1, AMELX, AMELY, ANKRD26, ANKRD36BP2, AP4E1, APOL5, ASIC4, ATG101, ATG4B, ATP1B4, ATP2B3, AVP, B3GALT1, BABAM2, BAIAP2L2, BCO1, BNIP1, BOK,
BTG4, BTN1A1, BTNL2, C13ORF41, C2orf72, CASKIN2, CATR1, CCDC144A, CCDC82, CCDC9, CCT8L2, CDC42EP2, CDH9, CDY1, CEBPB, CFAP74, CHEK2, CHRNA6, CHRNB3, CHRNE, CIAO3, CPA2, CRX, CRYBA1, CTAGE1,
CTAGE11P, CYLC1, DELE1, DIAPH2-AS1, DKFZP434C153, DPF1, DPH5, DR1, DRD5, DYRK3, EDA, EEF1A1, EFNB1, EGFL7, EIF2B3, ELOA2, ENTPD2, EPHA5, ERBB3, ERC1, ETV1, EXTL1, FAM110D, FAM149B1, FAM153A,
FAM182B, FAM186A, FAM66D, FAM86C1P, FASTKD4, FBXO38, FLJ11292, FOXC2, FOXD2, FOXN1, FRMD8, FSHR, FSTL4, GLP1R, GLP2R, GLRA1, GLRX, GNAT1, GOLGA6A, GP5, GPR32, GRIK2, GRIN2B, GTPBP10, H2BC3,
HADH, HDGFL3, HERC2P3, HLA-DOA, HOXA2, HOXD9, HTR4, HTR6, IFNA14, IFNA16, IFNA2, IFNA4, IFNA5, IFNA8, IL17A, IL17RC, IL18R1, IL21, IL5, IL9R, IMPG1, ING4, ITPK1, JAK3, JMJD4,
KARS1, KCNK7, KLHL20, KLHL25, KNL1, KRT32, KRT38, KRTAP5-9, LAMA1, LARP7, LGALS4, LINC00328, LINC00474, LINC01558, LMO7, LOC100128640, LOC1720, LOC257152, LPAL2, LRIT1, LRRC36, LYRM9, MAL, MAP2K5, MC2R,
MMP16, MOGAT2, MS4A2, MVK, MYCT1, MYOG, NEURL1, NEUROD4, NIN, NIPSNAP1, NMBR, NME8, NOTCH1, NYX, OR10H2, OR3A1, OR7A17, OR7C1, OR7C2, OR7E24, OTUD7B, P2RX2, PAX3, PAX4, PCBD1,
PCDH11X, PCDHGB5, PDGFB, PFKFB2, PIGC, PLA2R1, PLEKHH3, PLSCR2, PPARA, PPIAL4A, PPM1F, PRDM9, PREX2, PRKD1, PRKN, PRO2012, PRPS1L1, PRX, PSD, PTCH2, PTH, PVT1, PYGO1, RABEP2, RAD52,
RAP1GAP, RARG, RAVER2, RBMY2FP, RFPL1, RHPN1-AS1, RMND5B, ROBO4, RPL4, RPS10, RPS6, RPS6KA6, RRH, RRS1, RXRB, SCLY, SCRN3, SEC14L4, SELENOF, SEMA7A, SFRP5, SIGLEC6, SLC12A4, SLC19A3, SLC1A4,
SLC25A30, SLC28A2, SLC30A4, SLC30A5, SLC39A9, SLC49A3, SLC6A5, SLC6A9, SLC8A1, SLIT1, SMG7-AS1, SMIM2, SNTG2, SOX10, SOX30, SP3P, SPAM1, SPATA6L, SPRYD7, SPTBN2, SSBP2, SSX7, STAG3L4, STK25, STOML1,
SYT5, TAAR2, TAAR3P, TAB1, TAS2R16, TAS2R8, TBX4, TCP10L3, TEX15, TEX41, TIAM1, TIAM2, TIGD6, TKFC, TMEM238L, TMEM59L, TNR, TRAV8-3, TRIM48, TRIM62, TRMO, TRMT9B, TRPC5, TRPV5, TTC22,
TUBAL3, TUBG2, UBC, ULBP1, USP49, VHL, WDR59, WNT8B, WSCD2, XCR1, XYLB, ZC4H2, ZFP64, ZFY, ZMYM6, ZNF208, ZNF221, ZNF263, ZNF343, ZNF41, ZNF550, ZNF710, ZNF75D, ZNF84, ZXDB

Down-regulated or lower (300):
PRPF4 ROS1 LOC729164 IFNA6 SMG1 TNN DHX34 NPEPL1 POPDC2 ENOPH1 CDKL3 DNM1L USP19 ANAPC10 AP4S1 SLC9A3 EBP BTBD18 AOC2 NPY2R KLHL29 WIPF2 DCAF13 KCNAB3 PGAM1
ZBTB44 APOC4 KLF12 DLX4 APPBP2 GNL3LP1 LOC100507164 ERICH1 CCZ1 TASL KRT83 L2HGDH RPL9 MTNR1A CREBBP KIR3DX1 IFT54 PSMB1 BAZ2A CLCN2 KLHL28 MDC1 AGRP L3MBTL1 CAPN6
PARD6B TF HCG9 ZC3H7B RNF216 RNF8 SUV39H2 GABRG3 PPP4R4 ZNF177 SCAND2P KPNA1 TM9SF2 SLC24A2 VPS53 LRP2BP PAX2 PRDM2 KCNJ10 ITCH IARS2 TOPBP1 MTRF1L PBX2 RPL30
NRL ZBTB43 INSR SDHB PSMC3IP MYLK3 RORB CEP152 DNAAF8 PPP4R2 WDR4 EDDM3A TRPM3 MTF1 RPS24 ENY2 GRIN2C FLT3LG KIF5C DOHH MYOD1 UBE2B MTCL2 DCAF4 IL11
PMS2P4 NOSIP INSL6 ELP6 DBF4B TBX1 RREB1 LOC100287483 ALAS1 ARID3A HAUS5 MATN1 ZNF3 SAFB2 H4C6 KMT2A TFAM STK4 GTPBP8 QRICH1 ADAM8 CCL13 RPS6KB1 SAFB CCL23
PSG11 ASAP1-IT1 EDDM3B CEP135 ILF3 ELAC2 SPAG11B LOC647070 PSMD2 ANKRD40 IGSF9B NENF G3BP1 NPPA HSPA1A POMT2 OR2H1 ZNF440 RPGRIP1 UBE2K KDM4D GRK4 H2AP GPR45 KLHDC8A
CSNK1A1 FOXN3 CRYBB2P1 VAPB RPL39 CDC25B ATP2B2 CRISP1 ULK4 SLC75A1 MAP3K13 PBOV1 TECPR2 MVB12B MLXIP PRSS22 CYP2U1 PFDN4 RPL17 RPS13 MAMLD1 TEX14 SBNO1 LSM5 IGLV6-57
H1-1 ABCC8 FRS3 OR7A10 TNP1 OCLM GPR75 GRIK1 MAU2 DCUN1D2 MTOR CCDC57 KMT2D WNT16 CKAP5 PRELID3A ARL4D SENP5 RFX3 ADARB2 ZNF324B FKBP14 ATXN7L1 CROCCP3 FFAR2
OR7E19P PCDHA3 SPTLC2 HSD17B1 PCDHB1 MLL4 DCLRE1B SNX27 DVL3 RAB40AL KCNJ9 SNX29 MECP2 SH3BP2 DEFB126 RAB11FIP2 PCDHA2 EEF1G SRRT RBM28 S1PR2 ELP1 RRP1B KRTAP1-3 LOC145678
MRTFA STEEP1 H2BC13 KLHL1 ZNF778 RPL27 BMP4 CHN2 PRLR CA5B ENOX1 STRN3 CDK13 DENND1C SPATA31C2 RPS27 TIMM50 SPINT3 H1-6 EIF2B5 ADAM7 ELAC1 CFAP46 WFDC8 PHF2
GABARAPL3 FGF8 CDH20 TNNI3K RPS23 CHRM4 ENPP1 HAP1 TANC2 PCNX1 C3orf36 CLCN4 FANCA KIAA1654 FAM76A NELFA ARHGAP26 ZNF280B TARDBP ZNF556 PSMD9 ALMS1 TSC22D2 AAK1 ETV3
BLTP3B IFT22 GPR157 TRAPPC10 COX10 DYM CLMN PLAAT2 EMILIN2 SNRPC LENEP APC MOK ATG3 WASHC5 SUGP2 MZF1 TAS2R4 UCP3 RPSA SH3PXD2A ERC2-IT1 NF2 RGS12 HS3ST3B1
